Organism: Homo sapiens
Source: Enrichr library Sciplex Drug Perturbation Signatures 2025
Set type: genes differentially expressed after treatment with a drug or compound
Resource: https://jaspar.elixir.no/

Up-regulated or higher (500):
AACS, AAK1, AATF, ABHD2, ACAD10, ACSL3, ADAM17, ADD3, AFG2A, AGAP1, AGR2, AHCYL1, AIG1, AKAP1, AKR1B10, AKR1C2, ALDH3A1, ANAPC16, ANKFY1, ANKLE2, ANP32A, ANXA1, AP3B1, ARB2A, ARFGEF1,
ARHGAP11B, ARPC2, ASXL2, ATAD2, ATMIN, ATP13A3, ATP2B1, ATP5F1E, BABAM2, BASP1, BAZ1A, BAZ2B, BRI3BP, BRIP1, BRWD1, BTBD7, CACNA2D1, CALR, CAMK1D, CAPNS1, CAPZB, CASK, CAVIN1, CCDC47, CCNY,
CD59, CD63, CD81, CDC27, CDC42SE2, CDIN1, CDK5RAP2, CDKAL1, CDYL, CEP128, CEP290, CEP295, CEP350, CFAP44, CHAF1A, CHD1, CHD4, CHML, CHN1, CKAP4, CKAP5, CLIC1, CLIP1, CLSTN1, CLTA,
CLU, CMPK1, CMSS1, CNTNAP3, COL4A5, COPS3, CORO2A, COX5A, COX8A, COXFA4, CP, CPLANE1, CPNE4, CPSF1, CRIM1, CS, CSNK1A1, CSTPP1, CTPS1, CYB561, CYTH1, DARS2, DEK, DENND1A, DENND5B,
DHCR7, DHX34, DIAPH3, DIP2B, DIS3L, DKK1, DLG1, DNAJC16, DPP9, DPY19L1, DPYSL2, DSPP, DSTN, DTL, EEF1A2, EEF1D, EHBP1, EHMT1, EIF3B, EIF3I, EIF4G1, ELOF1, EMC10, EPB41L2, ERC1,
ERC2, ERCC1, ERLEC1, EVI5, EXO1, EZR, FADS2, FAM13B, FANCC, FARP2, FBL, FBXO17, FGA, FGFR4, FKBP14, FKBP1A, FLII, FN1, FOXN2, FRYL, FTH1, FTL, FUBP1, FUCA2, G6PC3,
GABRA5, GALNT1, GALNT10, GANAB, GAPDH, GCLC, GDE1, GDNF, GLDC, GNB1, GNPAT, GNPDA1, GPATCH4, GPC1, GPC6, GPX2, GSE1, GTSE1, H1-3, H3-3B, H4C3, HACD3, HEBP2, HIBADH, HIPK3,
HJURP, HMGA1, HMGCS1, HNRNPR, HNRNPUL1, HSP90AA1, HSP90B1, HSPA5, IGF1R, IGF2BP1, IGF2R, IGFBP3, IGFBP4, IKBIP, ILF3, IMMP2L, IQCB1, IRF2BP2, ITGA6, ITGB1, ITM2B, JADE1, JAZF1, KANK2, KAZN,
KDM4C, KEAP1, KIF11, KIF13A, KIF18A, KIF5B, KLF13, KLF3, KLHL5, KNL1, KNTC1, KRT7, KRT8, LACTB2, LAMP2, LCLAT1, LDHA, LGALS3BP, LIN9, LMNB1, LPCAT3, LPP, LRIG1, LRPPRC, MACF1,
MAML2, MAP2K2, MAP2K5, MAP7, MARCHF6, MBOAT7, MCM7, MEGF9, MEIS2, METTL15, MFHAS1, MGME1, MICAL3, MINK1, MKI67, MMS22L, MON2, MORC4, MPRIP, MRFAP1, MRPS18A, MSRB3, MTHFD1, MTMR12, MTUS1,
MUSK, MVD, MYH9, MYL6, MYO1E, MYO5C, MYO9B, MZT2B, NAP1L4, NAT8, NCAPD2, NCAPD3, NCAPH, NCBP3, NDUFAF6, NDUFS1, NF1, NFATC3, NFYC, NME4, NOC2L, NOP56, NQO1, NR4A1, NR6A1,
NRCAM, NRIP1, NSF, NT5C2, NUBPL, NUCKS1, NUDT5, NUFIP2, NUMA1, NUP153, NUP214, NUP98, OAZ1, OCIAD1, ORC4, ORMDL2, OSBPL10, PACS1, PAPSS2, PARD3, PARN, PBX3, PCM1, PCSK6, PDCD5,
PDE4B, PDHX, PDIA6, PEAK1, PEBP1, PFKP, PFN1, PGM1, PHACTR4, PHLPP1, PIF1, PKM, PLCB1, PLEKHA6, PLOD2, POC1B, PON2, PPIB, PPIG, PPP3CA, PRDX4, PRKAR2A, PRKDC, PRKX, PRPF8,
PRR11, PRSS3, PTGS2, PTMA, PTMS, PTP4A1, PTPN21, RABGAP1L, RAD23B, RANBP2, RBBP6, RBL1, RBM4, REEP3, RESF1, RFX3, RGS3, RHEB, RHOBTB1, RHOBTB3, RIN2, RMND5B, RNF10, RNF111, RNF38,
ROBO1, RPAIN, RPL10A, RPL13A, RPL15, RPL27, RPL28, RPL38, RPL7A, RPLP0, RPLP1, RPS16, RPS18, RPS19, RPS23, RPS24, RPS29, RPS3, RPS6, RRM1, RRP1B, RSRC2, RUSC2, S100A10, SARS2,
SATB2, SBNO1, SCAPER, SCARB2, SCD, SCFD2, SCGB1D1, SCYL3, SEC62, SEL1L, SET, SFTPA2, SGF29, SH3GLB1, SHCBP1, SHLD1, SIPA1L3, SKIC3, SLC12A2, SLC27A2, SLC35B4, SLC35F3, SLC35F6, SLC5A6, SLC6A6,
SLC7A11, SLC7A5, SLC7A7, SLC9D1, SMARCC1, SMC1A, SMC4, SMC5, SMG1, SMYD3, SNRPA, SNRPB, SNTB2, SPOP, SPPL2A, SPTAN1, SPTBN1, SRGAP2, SRPK2, SRSF3, SRSF9, SSR2, SSRP1, ST6GAL2, STIP1,
STK38, SUCLG1, SURF4, SUZ12, TACC3, TAF1D, TANGO6, TASOR2, TBC1D22A, TBC1D31, TBC1D5, TBCA, TEAD1, TFCP2, TGFB2, TGFBR2, TGFBR3, TGOLN2, THOC2, THRAP3, THSD4, TLE1, TM4SF18, TM4SF20, TMCC1,
TMEM117, TMEM131, TMEM209, TMSB10, TNFAIP8, TNFRSF1A, TOM1L1, TPI1, TPM3, TPM4, TRIM28, TSC22D1, TTC17, TTC6, TTC7A, TUBA1B, TUBB, TXN2, UBAP2, UBE2D2, UBE2G1, UBE2I, UBL4A, UCK2, UGDH,
UGGT2, USP34, UTRN, VCL, VCPIP1, VKORC1, VKORC1L1, VPS72, WDR43, WNK1, WWC2, XIAP, XPC, XPO1, XPR1, XRCC5, YWHAQ, ZBTB38, ZC3H4, ZDHHC12, ZDHHC20, ZHX3, ZMIZ1, ZNF609, ZNF704

Down-regulated or lower (499):
ABCC1 ABCC3 ABL1 ABL2 ABR ACBD6 ACTG1 ACTN4 ADCY8 AFF1 AGFG1 AGTPBP1 AHCYL2 AKAP12 AKAP13 AKAP8 AKR1C1 AKT3 ALDH3A2 ALDH7A1 AMBRA1 ANKRD17 ANKRD27 ANKRD28 ANO6
ANXA2 AP1G1 APP ARHGAP17 ARHGAP26 ARHGAP29 ARHGAP35 ARHGAP5 ARHGEF28 ARID1B ARID4B ARL15 ARL6IP5 ARMC9 ASAP1 ASPH ATAD2B ATP9A ATP9B ATRX ATXN2 AUP1 BAG1 BBX BCAS3
BEND7 BICC1 BICRAL BIRC6 BMPR1B BMPR2 BNIP3L BPTF BRCA1 BTBD1 BUD23 CA12 CALM1 CAMK2N1 CANX CBFA2T2 CCDC57 CCDC91 CD46 CDK19 CEACAM6 CEP135 CEP170 CEP78 CEP85L
CHLSN CLASP1 CLINT1 CLTC CLYBL CMIP CNKSR3 CNNM2 CNOT10 CNTN1 CNTNAP3B COL4A3 COL4A4 COPA COX4I1 CPEB2 CRADD CREM CSGALNACT1 CST1 CUX1 CYP20A1 CYRIB DAPK1 DCDC2
DCTN2 DDHD1 DDX54 DENND4C DGKD DHRS3 DHX32 DHX57 DHX9 DIS3L2 DLGAP3 DNAAF9 DNAJC1 DNAJC2 DNM1 DOCK1 DOCK5 DSCAM DST DUSP16 DUSP4 DYNC1H1 EDN1 EEF2 EFNA5
EGLN1 EIF3A EIF4B ELMO1 EML4 ENOSF1 ENSA EPC1 EPS8 ERRFI1 ETF1 EXOC1 EXOC6B EYA4 FAM107B FAM171A1 FAU FBXO16 FBXO42 FCGBP FER FGD4 FGFR1 FHIP2A FHIT
FLNB FMNL2 FNDC3B FOXP1 GATAD2A GBA2 GCC2 GCLM GFPT1 GIGYF2 GLIS3 GMPS GOLGB1 GOT2 GPATCH1 GPCPD1 GRAMD1A GRB14 GRB2 GRID1 GRIN2D GSK3B GSR GTF2IRD1 HDGF
HDLBP HECTD4 HECW1 HERC4 HGSNAT HIF1A HIP1 HIPK2 HKDC1 HM13 HNRNPL HNRNPU HOMER2 HS2ST1 HSPA9 HSPD1 HSPG2 IGF2BP2 ILRUN INTS10 IREB2 ITGA3 ITGAV JMJD1C KANSL1
KCNK1 KCNT2 KDM2A KDM3B KIAA1671 KIF1B KLF7 KLHL20 KPNA3 KYNU LAMA5 LARP4B LATS1 LGALS12 LGALS8 LMBR1 LMTK2 LNPEP LNX1 LONP2 LPAR1 LPGAT1 LRBA LRP6 LSM14A
LTBR LUC7L3 MAML3 MAP1B MAP3K14 MAP3K2 MAP3K20 MAP3K8 MAP4K3 MAPK1IP1L MAPK6 MARK3 MBD5 MDM2 MED13L MED15 MED25 METTL16 MINDY3 MKLN1 MLLT3 MLPH MORF4L1 MORF4L2 MPP3
MRTFA MTCH2 MTCL2 MUC5AC MUC5B MYO10 MYO18A MYO19 MYO1D N4BP2L2 NARS2 NBAS NBEA NBEAL1 NCOA2 NCOR1 NDUFA10 NEBL NFAT5 NFATC2IP NFX1 NINL NIPSNAP1 NME1 NOSTRIN
NPAS2 NPLOC4 NPM1 NR1D2 NR3C1 NRDC NRG1 NRP1 NSMCE2 NTRK3 NTS NUDCD3 NUMB NUP188 OPHN1 PAFAH1B1 PALLD PARD3B PARP4 PATJ PCDH9 PCED1B PCNX1 PDE4D PDE7A
PDE8A PDGFD PDIA4 PEX14 PHF14 PHKA2 PICALM PIP5K1A PKP4 PLA2G4A PLCB4 PLCXD3 PLD5 PLEKHA5 PLPP1 PM20D1 POLR2L PPARA PPP1R12B PPP2R2A PPP2R2C PRDX1 PRKCA PRKCE PRKCSH
PRPSAP2 PRR14L PSD3 PSMC4 PTBP3 PTEN PTGES2 PTGR1 PTK2 PTPRG PTPRJ R3HDM1 R3HDM2 RAB10 RAB1A RAB31 RAB3B RAB3GAP2 RAB5A RAB7A RACK1 RAI14 RANBP10 RANBP17 RAP1GAP2
RAPGEF2 RARRES1 RARS1 RASSF3 RBFOX2 RBFOX3 RBM39 RBM6 RBPMS RC3H1 RERE RFX1 RHPN2 RIC8B RIOK3 ROCK1 RORA RPL19 RPN1 RRBP1 RSF1 SEC14L1 SELENOI SEMA3C SEPTIN6
SEPTIN9 SERINC5 SESTD1 SETBP1 SHANK2 SHTN1 SINHCAF SLA2 SLC16A4 SLC22A3 SLC23A1 SLC25A2 SLC25A37 SLC2A13 SLC39A11 SLC41A2 SLC75A1 SLC9A7 SLMAP SMAP1 SMG6 SMOC1 SNX25 SNX9 SOAT1
SOS1 SPAG9 SPG11 SPPL3 SQSTM1 SREBF2 SRRM1 SSH1 ST3GAL5 ST7L STAG2 STAT3 STAU1 STK24 SYT1 SYT17 TAC4 TADA2A TAF15 TALDO1 TAX1BP1 TBC1D8 TBL1X TCF12 TCF7L2
TCP11L1 TESC TFDP2 THADA THSD7A TJP1 TM9SF4 TMEM164 TNFSF15 TNRC18 TNRC6B TNS3 TNS4 TOM1L2 TOP1 TOP6BL TP53 TP63 TPD52 TPR TRAP1 TRAPPC10 TRAPPC9 TRIO TRPC4AP
TRPM7 TTC28 TUBGCP5 TUSC3 TUT4 TUT7 TXNRD1 UACA UBA1 UBA2 UBAP1 UBE2H UBE3C UNK UQCRH URI1 USP3 USP32 USP48 VAPA VAPB VEZT VIRMA VMP1 VWA8
WAPL WDPCP WDR33 WDR35 WSB1 WWOX WWP1 XRN2 XRRA1 YAP1 YTHDF2 ZBTB20 ZBTB4 ZC3HAV1 ZCCHC7 ZDHHC17 ZFAND3 ZFAND6 ZFHX3 ZKSCAN1 ZMYM2 ZMYM5 ZMYND11 ZNF644

Set: A549 BRD4770 1ΜM 24H
